CPC012 VCAP 24H-BRD-K03736784-10.0
Homo sapiens, Enrichr library LINCS L1000 Chem Pert

Set type: genes differentially expressed after treatment with a drug or compound
Resource: https://clue.io/

Up-regulated or higher (187):
DAP, AKAP8L, CETN1, HSPH1, RABL6, CRHR1, ERGIC3, HCG4B, GAPDH, BBX, GHR, ABCA1, C6orf62, BAG4, BLCAP, GLRX5, DCUN1D4, CFH, ESR1, GLRX3, POU5F1P4, CCHCR1, CDH15, DMAC2L, CCDC6,
HHEX, FDFT1, BCAN, SLC35F6, TAF4, DRAM1, EDDM3B, ABAT, DMD, CASKIN2, TMEM258, CACNA2D3, RNMT, CACNA1B, VAMP2, FASN, DPYSL3, SH3BP5, KBTBD2, P4HTM, BUB1, ARHGEF3, CRAT, LSM14A, UBQLN2,
POLD4, CACNG5, KIF18B, DDX49, TOMM70, SOX11, ZNF586, HDC, EVC, CDKN1C, PKP3, NUP62, DYNC1LI1, ETV2, SPACA9, DDX28, XPNPEP2, EPS15, QKI, AGO2, HLF, MELK, F13B, EPS8, VWA7,
CYP3A43, AK2, CXCL11, FLOT2, PPID, EYA1, ATAD2, TMEM97, IQGAP1, BAP1, AASS, LMX1B, CACNA1D, GRN, ERLIN1, CD81, ASAH1, STK10, SYNGR3, SLC35F2, ST3GAL6, AMZ2, PTPRF, TBP, APOA1,
CLN3, DTL, EOLA1, GINS4, CEP170, ANO2, SLC37A4, FZR1, BTG3, DDX31, CACNA2D2, FGFR2, FBXO24, EXOSC5, CYP2U1, ADCK2, CATSPERG, HADHA, TEX41, ANKRD12, LINC00472, RASGRF1, COQ8A, EDEM3, DCLK1,
PRC1, DTNA, NR0B1, EHD2, CAV1, FAM53C, DERA, EP300, ANP32A, ITGB3, ANKRA2, EIF4E2, CCR3, CALCRL, SMC1A, ATP5MJ, TP53, AMT, APOBEC3G, CEP97, ANO1, LRRC14, WASHC3, CRABP1, ANK2,
H2AC11, CD84, LOXL1, IGSF9B, CAPRIN1, ALDOB, PTK2B, CD52, CNMD, APEH, LINC00588, OARD1, SOCS2, SLC2A6, HLA-DRB4, APOE, STK25, ASB4, GDF10, CSN3, HFE, CDHR1, APPBP2, BMP7, PNKP,
BNC2, PNMA2, KLHL21, ABCF3, NPRL3, HNF4A, DYNLL1, TCEA2, CDH10, HTR3A, ENTPD6, NFKBIA

Down-regulated or lower (152):
ACAT2 ACSL3 ACSL5 ACTB ADAM5 AFF1 AGGF1 AGK AKT1 ALDH4A1 ALDH7A1 ALG12 AMH AMPD3 ANKRD49 ANXA2 ANXA2P3 APAF1 AQP4 ARF1 ARHGAP35 ART3 ATG2B ATP5PF AURKA
BAZ2A BCAT1 BMP2 CABIN1 CALHM2 CALM3 CAPN2 CAPN6 CBLB CD80 CDC14A CDC14B CDC25A CDC42 CDK2 CDKN1A CDKN2D CETN3 CHAD CHCHD7 CHRNA2 CLEC1B CLINT1 CNOT3 CNOT8
CPNE3 CPSF7 CTNNA1 CYP1A2 DCAF7 DDO DDR1 DDX43 DENR DHX38 DICER1 DOCK9 DOK1 DPT DYNC2LI1 EIF1 EIF3G ENPP1 ERBB2 ETF1 FBLN2 FBN1 FBXO11 FLI1 FLJ11292
FN3K FOLR1 FUT9 FZD4 G6PC2 GAPDH GJA4 GNA11 GOLGB1 GOLPH3L GPATCH1 GPR161 GZMH H3C3 HACD3 HAUS6 HR44 ID2 IFRD2 IFT122 IGF2R IGFALS IGSF3 IKBKB ILRUN
IRF5 JADE2 KARS1 KBTBD11 KCND2 KCNJ13 KCNJ14 KCNK15 KDSR KEAP1 KIFBP KYAT3 LINC00115 LINC01565 MINDY2 MYO1F NET1 NFKB2 NIBAN1 NRG1 NUP210 PAFAH1B1 PAICS PGRMC1 PIK3R3
PLCB3 PMVK PPP1CA PRKACA PSME1 PSMG1 PTK2 RRP8 SEC61A2 SGF29 SLC25A46 SLC39A8 SMNDC1 SNTB2 SPAG7 SPTAN1 SRC SRGAP3 STC1 STEAP1B SUGCT TPD52L2 TRAPPC6A TSLIG2 UBE3C
YRDC ZMYM2
